Set: BRD-A15079084_phorbol-12-myristate-13-acetate (PMA)_A549_24.0_h_10.0_um
Species: Homo sapiens
Database: Harmonizome dataset LINCS L1000 CMAP Signatures of Differentially Expressed Genes for Small Molecules
Set type: small molecule perturbation
Association: gene-small molecule associations by differential expression of gene following small molecule perturbation
Measurement: gene expression by L1000 assay

Increased expression (89):
- 1060P11.3
- AHNAK (AHNAK nucleoprotein)
- ALDOC (aldolase, fructose-bisphosphate C)
- APOD (apolipoprotein D)
- ARPC1B (actin related protein 2/3 complex subunit 1B)
- ASNS (asparagine synthetase (glutamine-hydrolyzing))
- BTG1 (BTG anti-proliferation factor 1)
- CAPN2 (calpain 2)
- CCL20 (C-C motif chemokine ligand 20)
- CD55 (CD55 molecule (Cromer blood group))
- CEMIP (cell migration inducing hyaluronidase 1)
- COL7A1 (collagen type VII alpha 1 chain)
- CTSA (cathepsin A)
- CTTN (cortactin)
- CXCL5 (C-X-C motif chemokine ligand 5)
- CXCL8 (C-X-C motif chemokine ligand 8)
- CYP1B1 (cytochrome P450 family 1 subfamily B member 1)
- DDX10 (DEAD-box helicase 10)
- DHCR7 (7-dehydrocholesterol reductase)
- DHRS7 (dehydrogenase/reductase 7)
- DUSP4 (dual specificity phosphatase 4)
- DUSP6 (dual specificity phosphatase 6)
- EMP3 (epithelial membrane protein 3 (MAM blood group))
- FDPS (farnesyl diphosphate synthase)
- FEZ1 (fasciculation and elongation protein zeta 1)
- FEZ2 (fasciculation and elongation protein zeta 2)
- G0S2 (G0/G1 switch 2)
- GPX4 (glutathione peroxidase 4)
- GRN (granulin precursor)
- HERPUD1 (homocysteine inducible ER protein with ubiquitin like domain 1)
- HLA-E (major histocompatibility complex, class I, E)
- HMGA2 (high mobility group AT-hook 2)
- HMGCS1 (3-hydroxy-3-methylglutaryl-CoA synthase 1)
- IER3 (immediate early response 3)
- INHBA (inhibin subunit beta A)
- INSIG1 (insulin induced gene 1)
- ITGB5 (integrin subunit beta 5)
- KCNN4 (potassium calcium-activated channel subfamily N member 4)
- KYNU (kynureninase)
- LAMB3 (laminin subunit beta 3)
- LAMC2 (laminin subunit gamma 2)
- LDLR (low density lipoprotein receptor)
- LRP10 (LDL receptor related protein 10)
- LTBP1 (latent transforming growth factor beta binding protein 1)
- MET (MET proto-oncogene, receptor tyrosine kinase)
- MMP1 (matrix metallopeptidase 1)
- MVP (major vault protein)
- NPC1 (NPC intracellular cholesterol transporter 1)
- NPDC1 (neural proliferation, differentiation and control 1)
- NUCB2 (nucleobindin 2)
- PHLDA2 (pleckstrin homology like domain family A member 2)
- PLAU (plasminogen activator, urokinase)
- PLAUR (plasminogen activator, urokinase receptor)
- PRNP (prion protein (Kanno blood group))
- PTGES (prostaglandin E synthase)
- PTGS2 (prostaglandin-endoperoxide synthase 2)
- RAB31 (RAB31, member RAS oncogene family)
- RAI14 (retinoic acid induced 14)
- RELB (RELB proto-oncogene, NF-kB subunit)
- RGS2 (regulator of G protein signaling 2)
- SCD (stearoyl-CoA desaturase)
- SDC4 (syndecan 4)
- SERPINE1 (serpin family E member 1)
- SLC2A6 (solute carrier family 2 member 6)
- SLC39A8 (solute carrier family 39 member 8)
- SLC7A11 (solute carrier family 7 member 11)
- SMAD3 (SMAD family member 3)
- SOX4 (SRY-box transcription factor 4)
- SQLE (squalene epoxidase)
- SQOR (sulfide quinone oxidoreductase)
- SRGN (serglycin)
- SRPX (sushi repeat containing protein X-linked)
- STAT6 (signal transducer and activator of transcription 6)
- STC1 (stanniocalcin 1)
- STXBP2 (syntaxin binding protein 2)
- SYNJ2 (synaptojanin 2)
- TANK (TRAF family member associated NFKB activator)
- TFF1 (trefoil factor 1)
- TFPI (tissue factor pathway inhibitor)
- TIPARP (TCDD inducible poly(ADP-ribose) polymerase)
- TMBIM6 (transmembrane BAX inhibitor motif containing 6)
- TNFAIP3 (TNF alpha induced protein 3)
- TNFRSF10B (TNF receptor superfamily member 10b)
- TNIP1 (TNFAIP3 interacting protein 1)
- TPBG (trophoblast glycoprotein)
- TPP1 (tripeptidyl peptidase 1)
- TRIB3 (tribbles pseudokinase 3)
- VAT1 (vesicle amine transport 1)
- VEGFA (vascular endothelial growth factor A)

Decreased expression (54):
HMMR, TTK, CDKN2C, CCDC86, HOPX, ASPM, KIF11, CYP4B1, DLGAP5, NEK2, CENPU, STRA13, CKS2, IMPA2, VAV3, C5, LPL, ASCL1, CDK1, PLK1, CDC20, CCNA2, NFATC3, MYBL2, GTSE1,
NUSAP1, KIF18B, GAL, NMU, CCND2, KIF14, PBK, TOP2A, NDC80, CXCL14, TOX3, MAD2L1, CCNB2, CDH1, NCAPG, DDC, FGFR3, BIRC5, HMGB2, EDNRB, RRM2, CENPN, BUB1, CEP55, GPX3,
ADH1B, CXADR, PLA2G2A, MPHOSPH9
